Organism: Homo sapiens
Source: Enrichr library LINCS L1000 Chem Pert
Set type: genes differentially expressed after treatment with a drug or compound
Resource: https://clue.io/

Up-regulated or higher (14):
ARHGAP35, LOX, KCTD14, ADSS2, FAM234B, MRPL15, PIN1P1, NOS3, CASKIN2, XPNPEP2, MVP, COCH, DPT, APRT

Down-regulated or lower (5):
ABCB6, ACSBG1, ASAP3, NUP62, TFDP1

Set: CPC010 PC3 6H-BRD-K06217810-10.0
